Organism: Homo sapiens
Source: Harmonizome dataset Tahoe Therapeutics Tahoe 100M Perturbation Atlas
Set type: drug perturbation
Association: gene-drug perturbation associations by differential expression of gene following drug perturbation
Measurement: gene expression by RNA-seq

Increased expression (100):
EXT1, SLC12A2, HSP90AA1, LMO7, MYO1E, ZSWIM6, MBNL1, PTPRK, B2M, RPS12, GMDS, ASPH, AFF1, HIVEP2, MARCHF3, CCSER1, PPP3CA, SLC38A2, SIK3, PDLIM5, PARD3B, AKAP13, HSPA8, PDE4D, CRIM1,
NFAT5, UNC13B, ATP2B1, EGFR, RPL14, HSP90AB1, VEGFA, LOC102724023, SLCO1B3-SLCO1B7, INTS6, DNAJA1, TPT1, LGR4, SQSTM1, CRY1, LURAP1L, ENO2, USP53, BRD2, TJP1, EPS8, FTL, MYO5B, PDZD8, PSD3,
SOX9, CATSPERB, TGFBR3, N4BP2L2, GLS2, GOLGB1, MAML3, CALM1, SVIL, NAB1, LPP, GBE1, SPTAN1, TMSB4X, GULP1, GAREM1, CEACAM5, WHRN, AEBP2, RPS17, SAMD4A, DIAPH1, FBXO11, SMAD2, PMEPA1,
MUC13, FHIT, SMYD3, RAD51B, RPS25, ARIH1, FOSB, VCL, IFIT2, ZC3HAV1, SGMS2, GRB10, DYRK1A, ATP1B1, PITPNC1, PPP1R15A, B4GALNT3, RPL31, SAMD5, RPS8, TRPS1, RPL37A, MCL1, RND3, FNIP1

Decreased expression (100):
- HSPA5 (heat shock protein family A (Hsp70) member 5)
- PTMA (prothymosin alpha)
- NPSR1 (neuropeptide S receptor 1)
- GAPDH (glyceraldehyde-3-phosphate dehydrogenase)
- GPRC5A (G protein-coupled receptor class C group 5 member A)
- ANXA2 (annexin A2)
- MDM2 (MDM2 proto-oncogene)
- TNS4 (tensin 4)
- CEMIP (cell migration inducing hyaluronidase 1)
- TMSB10 (thymosin beta 10)
- NDRG1 (N-myc downstream regulated 1)
- TNFRSF10B (TNF receptor superfamily member 10b)
- RNF43 (ring finger protein 43)
- AHNAK (AHNAK nucleoprotein)
- FLNB (filamin B)
- H1-0 (H1.0 linker histone)
- SLC7A11 (solute carrier family 7 member 11)
- FAM13A (family with sequence similarity 13 member A)
- LOC112694756 (uncharaterized LOC112694756)
- EREG (epiregulin)
- KRT18 (keratin 18)
- SCD (stearoyl-CoA desaturase)
- HSD17B12 (hydroxysteroid 17-beta dehydrogenase 12)
- GPHN (gephyrin)
- ACTN4 (actinin alpha 4)
- PRSS3 (serine protease 3)
- HSP90B1 (heat shock protein 90 beta family member 1)
- EPCAM (epithelial cell adhesion molecule)
- RPLP1 (ribosomal protein lateral stalk subunit P1)
- KDM3A (lysine demethylase 3A)
- FERMT1 (FERM domain containing kindlin 1)
- OGA (O-GlcNAcase)
- RBM39 (RNA binding motif protein 39)
- HSPD1 (heat shock protein family D (Hsp60) member 1)
- ITGB4 (integrin subunit beta 4)
- NCOR1 (nuclear receptor corepressor 1)
- GOLGA4 (golgin A4)
- PNISR (PNN interacting serine and arginine rich protein)
- KLF3 (KLF transcription factor 3)
- GDF15 (growth differentiation factor 15)
- PIGR (polymeric immunoglobulin receptor)
- SREBF2 (sterol regulatory element binding transcription factor 2)
- TXNIP (thioredoxin interacting protein)
- S100A6 (S100 calcium binding protein A6)
- ONECUT3 (one cut homeobox 3)
- NALF1 (NALCN channel auxiliary factor 1)
- YWHAZ (tyrosine 3-monooxygenase/tryptophan 5-monooxygenase activation protein zeta)
- KDM7A (lysine demethylase 7A)
- PAN3 (poly(A) specific ribonuclease subunit PAN3)
- INSIG1 (insulin induced gene 1)
- KIF5B (kinesin family member 5B)
- PCDHB16 (protocadherin beta 16)
- RPLP0 (ribosomal protein lateral stalk subunit P0)
- MON2 (MON2 regulator of endosome-to-Golgi trafficking)
- DERA (deoxyribose-phosphate aldolase)
- FNBP1L (formin binding protein 1 like)
- MED13L (mediator complex subunit 13L)
- SERINC5 (serine incorporator 5)
- AP2B1 (adaptor related protein complex 2 subunit beta 1)
- WDR45B (WD repeat domain 45B)
- AGR2 (anterior gradient 2, protein disulphide isomerase family member)
- EXOC1 (exocyst complex component 1)
- RBPJ (recombination signal binding protein for immunoglobulin kappa J region)
- RAD21 (RAD21 cohesin complex component)
- PPARG (peroxisome proliferator activated receptor gamma)
- RRBP1 (ribosome binding protein 1)
- NFIA (nuclear factor I A)
- LDHA (lactate dehydrogenase A)
- USP3 (ubiquitin specific peptidase 3)
- PDIA4 (protein disulfide isomerase family A member 4)
- SERPINB5 (serpin family B member 5)
- HMGA1 (high mobility group AT-hook 1)
- ESYT2 (extended synaptotagmin 2)
- RAB1A (RAB1A, member RAS oncogene family)
- GCC2 (GRIP and coiled-coil domain containing 2)
- PRAG1 (PEAK1 related, kinase-activating pseudokinase 1)
- RPS24 (ribosomal protein S24)
- PABPC1 (poly(A) binding protein cytoplasmic 1)
- ARHGAP5 (Rho GTPase activating protein 5)
- TFRC (transferrin receptor)
- CANX (calnexin)
- ZFAND3 (zinc finger AN1-type containing 3)
- PTPRE (protein tyrosine phosphatase receptor type E)
- DLG1 (discs large MAGUK scaffold protein 1)
- ARFGEF2 (ARF guanine nucleotide exchange factor 2)
- MUC6 (mucin 6, oligomeric mucus/gel-forming (gene/pseudogene))
- P4HA1 (prolyl 4-hydroxylase subunit alpha 1)
- TGFBR2 (transforming growth factor beta receptor 2)
- PPP2R2A (protein phosphatase 2 regulatory subunit Balpha)
- ABHD17C (abhydrolase domain containing 17C, depalmitoylase)
- LGALS4 (galectin 4)
- DSG2 (desmoglein 2)
- NF1 (neurofibromin 1)
- NRN1 (neuritin 1)
- ARF1 (ARF GTPase 1)
- BCL2L1 (BCL2 like 1)
- KCNK1 (potassium two pore domain channel subfamily K member 1)
- MBNL2 (muscleblind like splicing regulator 2)
- ZMYM2 (zinc finger MYM-type containing 2)
- MARCHF6 (membrane associated ring-CH-type finger 6)

Gene set: Volasertib_LS 180
Volasertib perturbation in LS 180 cell line (Tahoe Therapeutics)
